# CPC008 MCF7 24H-BRD-K28180706-10.0

Organism: Homo sapiens
Source: Enrichr library LINCS L1000 Chem Pert
Set type: genes differentially expressed after treatment with a drug or compound
Resource: https://clue.io/

Up-regulated or higher (67):
TCF12, SOS2, CEP76, ATP6V0E1, ANKRA2, MARS1, PRR5, NPRL3, PRSS23, CLCNKB, PRPF18, NR4A1, BCL2, ETHE1, BRD3OS, CLEC16A, APBB2, CFH, KCNS3, FOXM1, PPP2R5B, TBC1D1, GPR39, IDUA, RASA1,
MVB12B, KHSRP, KNG1, MED13L, KNL1, C1orf56, ASMTL, CD8B, TGFB3, DDB1, RAB14, NYX, ISG20L2, MTERF4, ADCK2, ALDH1A3, ATP2A3, HHLA1, NRG1, ART3, HAVCR1, SERPINA6, KHDRBS2, ADCYAP1, ARHGEF10,
RABGAP1, SNHG20, IFT122, NFIB, LEPR, ARHGAP19, CLINT1, XPNPEP1, GAPDH, PARM1, HSP90B1, NPM1, CTBP2, AAGAB, KHDRBS1, IFNA14, SYK

Down-regulated or lower (155):
APMAP, GFI1B, TPD52L2, KCNB1, PIN1, WASHC4, ID2, DBR1, TSPAN6, RETREG2, ALDH4A1, HGF, GH1, CLCN7, CXCR3, IL1R1, CISD1, LSR, CMPK1, PLEKHH3, UFM1, DR1, HLTF, KHDC4, ADRB2,
CHRNG, RRN3, OXA1L, ZNF274, ERAP1, BACE2, ATP6V0C, NOTCH1, SMARCA4, HADH, HS6ST1, CEACAM1, OPLAH, AKR1C1, ANKRD12, HUS1, CACNB1, NALF2, KSR1, HTR2C, COPS7A, CNOT4, CRISP1, EPB41L1, EDA2R,
RAB4A, MTCL1, ARL4D, CDH15, DNASE2, BECN1, AKAP13, PEX11A, FXYD7, FNDC3A, CD81, ITCH, ACAT2, CSTF1, ATP2B1, MRPS16, ARSD, SATB1, TICAM1, BMP2K, CCL5, BHLHE40, ARHGAP28, CASP2, ZNF586,
SKIC2, IL17RC, DDX27, HMGCS1, PAK4, AUP1, PSME2, WIPI1, PLXND1, CCHCR1, CCDC33, ADM, NRTN, CXCR4, H4C4, DUSP3, FGFR2, CIRBP, ANKMY1, GAPDH, EHMT1, CFHR2, DRD1, ANO10, GDF10,
KRIT1, ABCG1, DUSP4, DOCK6, CDH4, BTF3, HMGCR, NRSN2, CCL18, TMEM109, ADSS2, CREBZF, BFAR, METRN, CD7, FST, RPL18, HLA-DRA, ARFGEF1, CD207, ASB4, RAI14, H2BC5, TMCO1, DCPS,
FASTKD2, ERBB3, TRAPPC11, BAHD1, SOX11, RBCK1, B3GALT1, BLVRA, PYGL, GNG12, INPP1, ZNF821, BAP1, CDK19, MAP2K7, DLEC1, SLC3A2, ADCY9, ATP2A3, DSG2, CIB2, AGAP2, COL1A1, CPNE3, EBP,
CA12, CREBBP, DYRK1B, BTK, HNRNPH2
